LY2090314_KATO III
Homo sapiens, Harmonizome dataset Tahoe Therapeutics Tahoe 100M Perturbation Atlas

LY2090314 perturbation in KATO III cell line (Tahoe Therapeutics)

Set type: drug perturbation
Association: gene-drug perturbation associations by differential expression of gene following drug perturbation
Measurement: gene expression by RNA-seq

Increased expression (100):
HSP90AA1, GOLGB1, FTL, TPT1, INTS6, GFPT1, RPS3, HSP90B1, EIF1, NDRG1, GOLGA4, EMP1, DSTN, RBM39, RPS6, LDHA, PABPC1, FNDC3B, TTC3, LMO7, HM13, ATF7IP2, P4HA1, APLP2, KDM3A,
ANXA1, SLCO1B3, RAB6A, DNAJC3, LOC102724023, KLHL29, ATXN1, AREG, TMF1, NFAT5, CTNNA1, MBNL2, KMT2E, ANKRD11, AGR2, KLF5, NUPR1, MTDH, ZSWIM6, RABGEF1, MINDY2, HERPUD1, RPS8, ZCCHC7, ASPH,
ARHGAP29, RPL9, SEL1L, SERP1, ERRFI1, SEC31A, ZKSCAN1, ANKHD1, HKDC1, RPL37A, GULP1, PGM3, FRMD5, ARF4, VEGFA, EGLN3, SCFD1, AKAP9, EYA2, HSPA9, CTNNB1, USP53, POF1B, TBC1D22A, CADPS2,
NBR1, HERC4, DNAJA1, NPM1, USP8, TES, HSPD1, MBNL1, MAP1LC3B, TIPARP, DNAJB9, PDIA6, SMIM14, HYOU1, HSPA5, TMED2, DNAJB11, GARS1, PPP1R15A, PTMA, RPL7A, SLCO1B3-SLCO1B7, SPTAN1, LMNA, AHCYL1

Decreased expression (100):
CEACAM6, GMDS, FGFR2, LOC112694756, SCD, YWHAZ, PRSS3, PLSCR1, H1-0, POTEF, CEMIP, ACTN4, CD55, STAT1, RNF213, GPX2, HSD17B12, NPSR1, TMSB10, S100A10, ETV6, CEACAM5, SLC6A14, SH3RF1, PRRC2B,
ST14, ECT2, GPRC5A, PARP14, ETNK1, S100A6, AHNAK, WWC1, BCL2L1, MUC17, COBL, PPDPF, EGR1, FTH1, MKI67, SAMD12, NIBAN2, STK24, SULF2, SREBF2, RALGAPA2, PARP4, TNFRSF21, KRT8, ZC3HAV1,
TBL1XR1, GSK3B, ITGA2, KRT18, EZR, IMMP2L, ABCC3, NEK7, RPLP1, NPEPPS, PRKDC, ZC3H12B, LPP, AVL9, ITGB4, PRKCA, INSIG1, LAMA4, MSI2, PTBP3, ABLIM1, PTPN12, TOP2A, HLA-E, ABHD2,
RRBP1, MTUS1, SHROOM3, TNRC18, SLC7A11, MX2, RAD21, AOPEP, ACACA, CD46, TFRC, CD2AP, FOS, ADAM9, ATAD2, TMEM45B, RHPN2, LLGL2, C6orf132, SPIDR, SPINT2, RAB7A, ANLN, USP6NL, MECOM
